CPC013 HA1E 6H-hts 13363-10.0
Homo sapiens, Enrichr library LINCS L1000 Chem Pert

Set type: genes differentially expressed after treatment with a drug or compound
Resource: https://clue.io/

Up-regulated or higher (72):
- AAK1 (AP2 associated kinase 1)
- ANO10 (anoctamin 10)
- APOA1 (apolipoprotein A1)
- ARHGDIA (Rho GDP dissociation inhibitor alpha)
- ASAP2 (ArfGAP with SH3 domain, ankyrin repeat and PH domain 2)
- BAG3 (BAG cochaperone 3)
- BMAL1 (basic helix-loop-helix ARNT like 1)
- CEP104 (centrosomal protein 104)
- DNTTIP2 (deoxynucleotidyltransferase terminal interacting protein 2)
- DTNA (dystrobrevin alpha)
- HAVCR1 (hepatitis A virus cellular receptor 1)
- HSPG2 (heparan sulfate proteoglycan 2)
- HTR3A (5-hydroxytryptamine receptor 3A)
- HUNK (hormonally up-regulated Neu-associated kinase)
- HUS1 (HUS1 checkpoint clamp component)
- HYOU1 (hypoxia up-regulated 1)
- IBTK (inhibitor of Bruton tyrosine kinase)
- IFNW1 (interferon omega 1)
- IL22RA1 (interleukin 22 receptor subunit alpha 1)
- INHBE (inhibin subunit beta E)
- IQCH (IQ motif containing H)
- IRF5 (interferon regulatory factor 5)
- KAT8 (lysine acetyltransferase 8)
- LAMP2 (lysosome associated membrane protein 2)
- LETM1 (leucine zipper and EF-hand containing transmembrane protein 1)
- LMO4 (LIM domain only 4)
- LOC145678
- LSM14A (LSM14A mRNA processing body assembly factor)
- MAB21L1 (mab-21 like 1)
- MAP2K2 (mitogen-activated protein kinase kinase 2)
- MARS1 (methionyl-tRNA synthetase 1)
- MEIS3P1 (Meis homeobox 3 pseudogene 1)
- MT1G (metallothionein 1G)
- MTMR7 (myotubularin related protein 7)
- NBR1 (NBR1 autophagy cargo receptor)
- NCR3 (natural cytotoxicity triggering receptor 3)
- NFKBIE (NFKB inhibitor epsilon)
- NOX4 (NADPH oxidase 4)
- NPAS2 (neuronal PAS domain protein 2)
- NPEPL1 (aminopeptidase like 1)
- NPHP4 (nephrocystin 4)
- NPHS1 (NPHS1 adhesion molecule, nephrin)
- NPM1 (nucleophosmin 1)
- NPTN (neuroplastin)
- NRXN2 (neurexin 2)
- NSUN6 (NOP2/Sun RNA methyltransferase 6)
- PATJ (PATJ crumbs cell polarity complex component)
- PLEKHH3 (pleckstrin homology, MyTH4 and FERM domain containing H3)
- PNMA2 (PNMA family member 2)
- PPFIBP2 (PPFIB scaffold protein 2)
- PPIA (peptidylprolyl isomerase A)
- PPP1R14B (protein phosphatase 1 regulatory inhibitor subunit 14B)
- PRDM5 (PR/SET domain 5)
- PRNP (prion protein (Kanno blood group))
- PTPN13 (protein tyrosine phosphatase non-receptor type 13)
- PTPN21 (protein tyrosine phosphatase non-receptor type 21)
- PUS7L (pseudouridine synthase 7 like)
- QKI (QKI, KH domain containing RNA binding)
- RIMS2 (regulating synaptic membrane exocytosis 2)
- SERPINB13 (serpin family B member 13)
- SLC29A1 (solute carrier family 29 member 1 (Augustine blood group))
- SLCO5A1 (solute carrier organic anion transporter family member 5A1)
- SMC3 (structural maintenance of chromosomes 3)
- SYNRG (synergin gamma)
- TAF6 (TATA-box binding protein associated factor 6)
- UBR7 (ubiquitin protein ligase E3 component n-recognin 7)
- WDR7 (WD repeat domain 7)
- YRDC (yrdC N6-threonylcarbamoyltransferase domain containing)
- ZFAND5 (zinc finger AN1-type containing 5)
- ZNF329 (zinc finger protein 329)
- ZNF821 (zinc finger protein 821)
- ZNF83 (zinc finger protein 83)

Down-regulated or lower (63):
WDR26 GOLPH3L CIB2 CLEC4M HLA-DRA CAPRIN1 CREB1 AFM DNAJC9 ARHGAP25 COMT CYP1A1 ILK AIMP2 TBC1D31 BCL7A TBP FXYD5 CAPNS1 BUB1 ESRRA AAGAB C9 AP1M2 DDR1
BABAM2 QTMAN APOC4 LYRM1 ATXN7L1 HNRNPH2 CENPM TJP1 RAB27A DLK2 ALAS1 EEF1D CEP83 CYP4B1 C2 KDELR2 RBM48 BBS4 BMP1 CAMK1G GRIN1 CCL13 CLDN7 STK10 DNAJC22
FAM50A ASGR2 CREBBP GGA1 TCEA2 CTTN BRCA2 CDK2 AP4E1 DEPDC5 C19orf53 NET1 FANCI
